Ritonavir_NCI-H661
Homo sapiens, Harmonizome dataset Tahoe Therapeutics Tahoe 100M Perturbation Atlas

Ritonavir perturbation in NCI-H661 cell line (Tahoe Therapeutics)

Set type: drug perturbation
Association: gene-drug perturbation associations by differential expression of gene following drug perturbation
Measurement: gene expression by RNA-seq

Increased expression (100):
- ERBB4 (erb-b2 receptor tyrosine kinase 4)
- COL5A2 (collagen type V alpha 2 chain)
- HSP90AB1 (heat shock protein 90 alpha family class B member 1)
- ANK2 (ankyrin 2)
- UACA (uveal autoantigen with coiled-coil domains and ankyrin repeats)
- ADGRL2 (adhesion G protein-coupled receptor L2)
- ADGRL3 (adhesion G protein-coupled receptor L3)
- PEG10 (paternally expressed 10)
- PCLO (piccolo presynaptic cytomatrix protein)
- CSMD3 (CUB and Sushi multiple domains 3)
- PARD3B (par-3 family cell polarity regulator beta)
- CDH10 (cadherin 10)
- FOXP2 (forkhead box P2)
- HNRNPA2B1 (heterogeneous nuclear ribonucleoprotein A2/B1)
- RERE (arginine-glutamic acid dipeptide repeats)
- CDH6 (cadherin 6)
- THBS1 (thrombospondin 1)
- ITGAV (integrin subunit alpha V)
- PCBP2 (poly(rC) binding protein 2)
- PRKDC (protein kinase, DNA-activated, catalytic subunit)
- PDGFC (platelet derived growth factor C)
- ADGRV1 (adhesion G protein-coupled receptor V1)
- USP9X (ubiquitin specific peptidase 9 X-linked)
- ZNF608 (zinc finger protein 608)
- SLIT2 (slit guidance ligand 2)
- NCAM2 (neural cell adhesion molecule 2)
- HYCC1 (hyccin PI4KA lipid kinase complex subunit 1)
- HNRNPC (heterogeneous nuclear ribonucleoprotein C)
- NFIB (nuclear factor I B)
- SFPQ (splicing factor proline and glutamine rich)
- RALGAPA1 (Ral GTPase activating protein catalytic subunit alpha 1)
- DOCK5 (dedicator of cytokinesis 5)
- SEMA3A (semaphorin 3A)
- HS3ST5 (heparan sulfate-glucosamine 3-sulfotransferase 5)
- CDC73 (cell division cycle 73)
- CDH19 (cadherin 19)
- TCF12 (transcription factor 12)
- TSC22D2 (TSC22 domain family member 2)
- CADM2 (cell adhesion molecule 2)
- SMCHD1 (structural maintenance of chromosomes flexible hinge domain containing 1)
- NPM1 (nucleophosmin 1)
- DDX3X (DEAD-box helicase 3 X-linked)
- SHROOM3 (shroom family member 3)
- NCKAP1 (NCK associated protein 1)
- NPAS3 (neuronal PAS domain protein 3)
- SLC44A5 (solute carrier family 44 member 5)
- USP25 (ubiquitin specific peptidase 25)
- EPHA5 (EPH receptor A5)
- GLS2 (glutaminase 2)
- VAPA (VAMP associated protein A)
- MBIP (MAP3K12 binding inhibitory protein 1)
- ZFP30 (ZFP30 zinc finger protein)
- POTEF (POTE ankyrin domain family member F)
- YAP1 (Yes1 associated transcriptional regulator)
- USP3 (ubiquitin specific peptidase 3)
- HNRNPM (heterogeneous nuclear ribonucleoprotein M)
- NBAS (NBAS subunit of NRZ tethering complex)
- PSME4 (proteasome activator subunit 4)
- MEMO1 (mediator of cell motility 1)
- CRISPLD1 (cysteine rich secretory protein LCCL domain containing 1)
- PDE4D (phosphodiesterase 4D)
- CELF2 (CUGBP Elav-like family member 2)
- CCT5 (chaperonin containing TCP1 subunit 5)
- ADAM9 (ADAM metallopeptidase domain 9)
- NONO (non-POU domain containing octamer binding)
- TTC28 (tetratricopeptide repeat domain 28)
- EPB41L2 (erythrocyte membrane protein band 4.1 like 2)
- KMT2E (lysine methyltransferase 2E (inactive))
- EVI5 (ecotropic viral integration site 5)
- DST (dystonin)
- APLP2 (amyloid beta precursor like protein 2)
- JMJD1C (jumonji domain containing 1C)
- NTM (neurotrimin)
- DENND4A (DENN domain containing 4A)
- BAZ2B (bromodomain adjacent to zinc finger domain 2B)
- SPIDR (scaffold protein involved in DNA repair)
- OSBPL10 (oxysterol binding protein like 10)
- FXR1 (FMR1 autosomal homolog 1)
- RAPGEF2 (Rap guanine nucleotide exchange factor 2)
- APP (amyloid beta precursor protein)
- OLA1 (Obg like ATPase 1)
- HERC1 (HECT and RLD domain containing E3 ubiquitin protein ligase family member 1)
- CALCR (calcitonin receptor)
- PRKAG2 (protein kinase AMP-activated non-catalytic subunit gamma 2)
- KDM6A (lysine demethylase 6A)
- EIF4G2 (eukaryotic translation initiation factor 4 gamma 2)
- PM20D1 (peptidase M20 domain containing 1)
- CTNNA2 (catenin alpha 2)
- RIMS2 (regulating synaptic membrane exocytosis 2)
- HNRNPU (heterogeneous nuclear ribonucleoprotein U)
- MDFIC (MyoD family inhibitor domain containing)
- MYO6 (myosin VI)
- SET (SET nuclear proto-oncogene)
- DDX3Y (DEAD-box helicase 3 Y-linked)
- ZMYM2 (zinc finger MYM-type containing 2)
- MEIS2 (Meis homeobox 2)
- ABI2 (abl interactor 2)
- SAFB (scaffold attachment factor B)
- ETNK1 (ethanolamine kinase 1)
- DNAJC5 (DnaJ heat shock protein family (Hsp40) member C5)

Decreased expression (100):
- VIM (vimentin)
- TMSB10 (thymosin beta 10)
- RPS16 (ribosomal protein S16)
- PTMA (prothymosin alpha)
- RPS6 (ribosomal protein S6)
- RPS8 (ribosomal protein S8)
- TPT1 (tumor protein, translationally-controlled 1)
- RPL35A (ribosomal protein L35a)
- GAPDH (glyceraldehyde-3-phosphate dehydrogenase)
- HSPA5 (heat shock protein family A (Hsp70) member 5)
- RPL23 (ribosomal protein L23)
- RPS12 (ribosomal protein S12)
- GNAS (GNAS complex locus)
- HSP90B1 (heat shock protein 90 beta family member 1)
- RPS19 (ribosomal protein S19)
- EIF1 (eukaryotic translation initiation factor 1)
- RPL37A (ribosomal protein L37a)
- RPL37 (ribosomal protein L37)
- RPLP1 (ribosomal protein lateral stalk subunit P1)
- RPL31 (ribosomal protein L31)
- FTL (ferritin light chain)
- RPL12 (ribosomal protein L12)
- WSB1 (WD repeat and SOCS box containing 1)
- B2M (beta-2-microglobulin)
- ANKRD33B (ankyrin repeat domain 33B)
- MT2A (metallothionein 2A)
- RPS3 (ribosomal protein S3)
- SNX6 (sorting nexin 6)
- RPL11 (ribosomal protein L11)
- COL3A1 (collagen type III alpha 1 chain)
- RPL34 (ribosomal protein L34)
- ISG15 (ISG15 ubiquitin like modifier)
- RPL36A (ribosomal protein L36a)
- RPL26 (ribosomal protein L26)
- COL1A2 (collagen type I alpha 2 chain)
- RPS24 (ribosomal protein S24)
- MDK (midkine)
- BACH2 (BACH transcriptional regulator 2)
- RPL19 (ribosomal protein L19)
- RPLP2 (ribosomal protein lateral stalk subunit P2)
- RPL28 (ribosomal protein L28)
- CNRIP1 (cannabinoid receptor interacting protein 1)
- RPLP0 (ribosomal protein lateral stalk subunit P0)
- RPS21 (ribosomal protein S21)
- MAP4 (microtubule associated protein 4)
- NACA (nascent polypeptide associated complex subunit alpha)
- APOE (apolipoprotein E)
- HSPB1 (heat shock protein family B (small) member 1)
- RPL5 (ribosomal protein L5)
- RPS13 (ribosomal protein S13)
- FAM177A1 (family with sequence similarity 177 member A1)
- MYL12B (myosin light chain 12B)
- SIPA1L3 (signal induced proliferation associated 1 like 3)
- RPS25 (ribosomal protein S25)
- TOP2A (DNA topoisomerase II alpha)
- RPL9 (ribosomal protein L9)
- RPS14 (ribosomal protein S14)
- PGK1 (phosphoglycerate kinase 1)
- RPS27A (ribosomal protein S27a)
- CENPF (centromere protein F)
- RACK1 (receptor for activated C kinase 1)
- PHIP (PHIP subunit of CUL4-Ring ligase complex)
- PPDPF (pancreatic progenitor cell differentiation and proliferation factor)
- RPS29 (ribosomal protein S29)
- RPS27 (ribosomal protein S27)
- RPL30 (ribosomal protein L30)
- RPL18 (ribosomal protein L18)
- DLG1 (discs large MAGUK scaffold protein 1)
- ANKRD12 (ankyrin repeat domain 12)
- RPL36 (ribosomal protein L36)
- RAI1 (retinoic acid induced 1)
- ACTG1 (actin gamma 1)
- LDHA (lactate dehydrogenase A)
- SCD (stearoyl-CoA desaturase)
- RPS10 (ribosomal protein S10)
- ZNF217 (zinc finger protein 217)
- PSMA7 (proteasome 20S subunit alpha 7)
- CAVIN1 (caveolae associated protein 1)
- RPL27 (ribosomal protein L27)
- TNRC6B (trinucleotide repeat containing adaptor 6B)
- FST (follistatin)
- SLC25A5 (solute carrier family 25 member 5)
- IRF2BP2 (interferon regulatory factor 2 binding protein 2)
- S100A9 (S100 calcium binding protein A9)
- PFN1 (profilin 1)
- YWHAB (tyrosine 3-monooxygenase/tryptophan 5-monooxygenase activation protein beta)
- TRIO (trio Rho guanine nucleotide exchange factor)
- SERF2 (small EDRK-rich factor 2)
- ATF4 (activating transcription factor 4)
- EAPP (E2F associated phosphoprotein)
- MARCKS (myristoylated alanine rich protein kinase C substrate)
- SLC38A2 (solute carrier family 38 member 2)
- GARS1 (glycyl-tRNA synthetase 1)
- SYT1 (synaptotagmin 1)
- RPL35 (ribosomal protein L35)
- CALR (calreticulin)
- RPS23 (ribosomal protein S23)
- PPIG (peptidylprolyl isomerase G)
- RPL38 (ribosomal protein L38)
- RSL1D1 (ribosomal L1 domain containing 1)
